CPC020 PC3 24H-BRD-K78373679-10.0
Homo sapiens, Enrichr library LINCS L1000 Chem Pert

Set type: genes differentially expressed after treatment with a drug or compound
Resource: https://clue.io/

Up-regulated or higher (37):
- KRT4 (keratin 4)
- ATP2A2 (ATPase sarcoplasmic/endoplasmic reticulum Ca2+ transporting 2)
- PTPN13 (protein tyrosine phosphatase non-receptor type 13)
- AOX1 (aldehyde oxidase 1)
- LEPR (leptin receptor)
- APOE (apolipoprotein E)
- B3GNT3 (UDP-GlcNAc:betaGal beta-1,3-N-acetylglucosaminyltransferase 3)
- SLC25A46 (solute carrier family 25 member 46)
- ASCL1 (achaete-scute family bHLH transcription factor 1)
- WNT7A (Wnt family member 7A)
- CDK1 (cyclin dependent kinase 1)
- SNCA (synuclein alpha)
- HS3ST1 (heparan sulfate-glucosamine 3-sulfotransferase 1)
- AKIRIN2-AS1
- PPID (peptidylprolyl isomerase D)
- FMO2 (flavin containing dimethylaniline monoxygenase 2)
- TMEM230 (transmembrane protein 230)
- HAX1 (HCLS1 associated protein X-1)
- ARID5B (AT-rich interaction domain 5B)
- SMC1A (structural maintenance of chromosomes 1A)
- RASA1 (RAS p21 protein activator 1)
- CRB1 (crumbs cell polarity complex component 1)
- ASRGL1 (asparaginase and isoaspartyl peptidase 1)
- TG (thyroglobulin)
- SOX11 (SRY-box transcription factor 11)
- CCDC25 (coiled-coil domain containing 25)
- ESD (esterase D)
- ACO2 (aconitase 2)
- WSB2 (WD repeat and SOCS box containing 2)
- PKLR (pyruvate kinase L/R)
- ATN1 (atrophin 1)
- DUSP7 (dual specificity phosphatase 7)
- HLA-DRA (major histocompatibility complex, class II, DR alpha)
- QTGAL (queuosine-tRNA galactosyltransferase)
- CCL17 (C-C motif chemokine ligand 17)
- NFIB (nuclear factor I B)
- MLEC (malectin)

Down-regulated or lower (25):
ADM, AMDHD2, ASB8, BRD4, CAPN9, CAPNS1, CAPRIN1, CCDC81, CHD7, COA1, COCH, DBR1, DHRS2, DNPH1, EFNA4, EID1, IL12A, LRRC15, MARF1, METRN, NRAS, PIN1, PPP2R5D, SKP1, TARBP1
